GENES_CORRELATED_WITH_MAP2K2_DEPENDENCY
Homo sapiens, MSigDB 2026.2.Hs, computational perturbation signatures

Genes correlated with the sensitivity to CRISPR knockdown of gene MAP2K2. The procedure to generate this gene set is as follows: we began by generating a CRISPR sensitivity vector using the negative relative cell viability readouts from the DepMap CRISPR screen (release 25Q3, Broad Institute) for gene MAP2K2. We aligned this dependency data with DepMap global mRNA expression data (CCLE mRNA, release 25Q3), retaining only the 1,106 cell lines present in both datasets. The overlapping samples were randomly partitioned into a Training Set (66%) and a Test Set (34%). Using an information-theoretic association metric, we quantified the association between the CRISPR dependency target and the mRNA expression of every gene in the training set. This process ranked genes based on how closely their expression aligned with the specific gene MAP2K2 CRISPR dependency. Subsequently, we performed a gene set optimization procedure. Using varying numbers of the top-ranked genes we constructed candidate gene signatures. We then computed the association of their ssGSEA-derived enrichment scores against the CRISPR target, and identified the gene set size that maximized the association score in the training data. This procedure defined the final genetic perturbation-based gene set for gene MAP2K2. Finally, we validated the gene set against the target in the test set to ensure it exceeded a minimum association threshold (0.20).

Members (25):
AGK AP1S2 ATP6V1B2 ATP6V1F BUD31 CHCHD3 CNOT4 FMC1 ITPR1 KCTD7 LSM8 MTPN PMPCB PNPLA8 RINT1 SLC35B4 SLC39A3 SMIM30 TMEM140 TNPO3 WIPF1 ZC3HC1 ZKSCAN5 ZNF441 ZNF800
